Catechol-195 mg/kg in Saline-Rat-Liver-0.25d
Rattus norvegicus, Enrichr library DrugMatrix

Set type: genes differentially expressed in rat or human cells and tissues after a compound
Resource: https://ntp.niehs.nih.gov/drugmatrix/

Up-regulated or higher (290):
Dnajc3, Ssr3, Nit1, Tmem150a, Mrnip, Ninj1, Insig2, Ctsh, Ugp2, Wsb2, Nme2, Bag1, Decr1, Rab5if, Mgst1, Rack1, Fbxw5, Psmd12, Smim14, Etfb, Sult1e1, Ppm1a, C1qbp, Psmc5, Cox5a,
Swi5, Acp2, Hmgn1, Vtn, Gabarap, Pgrmc1, Tmem97, Afg3l2, Sult1a1, RGD1565157, Chpt1, Rbbp7, Snw1, Hprt1, Orm1, Psmc1, Lcat, Serp1, Gars1, Rad23b, Psme4, Uqcrh, Dgat2, Dohh, Eif4a1,
Immt, Hadhb, Gstm1, Gsta3, C4bpb, Sec23b, Ssr2, Pon1, Upb1, Arfgap3, Canx, Psma2, Fth1, Hnrnpf, Itih4, Selenoi, Atp5f1a, Glyatl2, Gemin6, Eif2s2, Vmp1, Sdf2l1, Vdac3, Adi1, Rpsa, Rpl10a,
Tpt1, Hmgb1, Bet1, Gclc, Psmd6, Fasn, Rdh7, Gc, Kdelr2, Uqcrc2, Ebpl, Pah, Ndufb5, Cycs, Gsr, Pxmp2, Tmed9, Hmgcr, Id2, Pdia3, Rpl39, Rps5, Mif, Myd88, Akr1a1,
Gclm, Hfe, Ldha, Cfl1, Gch1, Psmd3, Ephx1, Mogs, Pcbp1, Psmc4, Creld2, Yars1, Eef2, Snrpel1, Icam1, Cp, Timm8a1, Psph, Psma5, Creg1, Akr7a3, Mtdh, Slc25a3, Ppcs, Rpl10,
UGT1A6, Gsta2, Pdia4, Cavin3, Ddx1, Arg1, Cyp1a2, Irak1, Rnf139, Plpp5, Tmem38b, Fam162a, Gbe1, Mrps30, Sqor, Retreg1, Ca3, Apoe, Atp5mc3, Tmed2, Acta2, P4hb, Akr1c14, Agt, Comt,
Ddx6, Eef1g, Magt1, Eif3g, Arf4, Psma1, Fabp1, Tusc3, Srm, Chdh, Cxcl1, Atp5f1c, Osbpl9, Cideb, Rps10, Npm1, Reep6, Usp14, Isyna1, Ak3, Pts, Aox1, Rps17, Atp5mc1, Psma4,
Herpud1, Ldhal1, Pfkfb1, Ugt2b15, Amfr, Mxd4, Rps11, Nqo1, Exosc4, Stard10, Lamtor2, Apoc1, Gdi2, Ndufv2, Grpel1, Hspa8, Atp2b1, Acaa1b, Rps3a, Amigo3, Fetub, Rpl32, Cxxc5, Sec11a, Gspt1,
Me1, Ppif, Spcs3, Plau, Asgr1, Nipsnap3a, Ndufa3, Pbld1, Sec11c, Desi2, Dstn, Emc3, Guk1, Lgals8, Mgat2, Mtss1, Fkbp11, Nudc, Nupr1, Tubb4b, Fgb, Acly, CES5, Paics, Gne,
Eef1b2, G0s2, Hnrnpk, Auh, Nifk, Nudt4, Atp5f1d, Atp5mf, Ang, Rpl23, Akap4, Psmb2, As3mt, Cisd3, Prdx1, Sult2a1, Wbp1l, Hspa5, Chchd3, Tm9sf2, Mrps35, Nr1h3, Slc22a1, Fam111a, Esd,
Rpl18, Cltc, Psmd4, Manf, Ppa1, Psmb3, Oaf, Psma6, Zc3h15-ps3, Tmem147, Psmd2, Rps8, Ndufa5, Mrfap1, Cdv3l1, Yipf5, Apoa1, Akr1d1, Sephs2, Rps6, Ugdh, Pacc1, Hp, Rbm8a, Hspa13,
Psmc2, Psme2, Mrpl18, Tardbp, Fmo5, Gk, Dnaja2, C3, Slc3a2, Pgam1, Hspb8, Tram1, Ccdc47, Rpl29

Down-regulated or lower (310):
Echs1 Tsen34 Tnfrsf9 Cxcl12 Ndufs7 Apoa2 Usp3 Gls2 Isca2 Arf5 Cyp3a18 Sc5d Ehhadh Prdx4 Ptges2 Lrp1 Rps19 Srd5a1 Gucy1b2 Mrps23 Abat Slc6a13 Msmo1 Mtarc2 Aadac
Selenbp1 Fads2 Mat1a Pck1 Retsat Ibsp Cpq Fads1 C9 Bckdhb Nfe2l2 Ftcd Sparc Carhsp1 Khk Sparcl1 Macrod1 Cyb5a H1f0 Bri3 Tbca Lias Mrpl28 Tle5 Masp2
Pccb Tprg1l Asgr2 Aif1 Ccs Ces1c Cmpk1 Itm2c Hao2 Acsl4 Fcf1 Rpl6 Sar1b Clu Nrep Gnmt Smagp Nsdhl Urod Flna RT1-Da Pfdn1 Tat Gamt Hsd17b6
Vkorc1 Cyp2e1 Yipf1 Slc22a7 Nptxr Cdc42 Jade1 Ammecr1l Selenow Higd2a Ddc Popdc2 Emc10 Baat Adtrp Babam2 Hacd2 Rarres2 Iah1 Col18a1 Tmem218 Acadm Rnd2 C13h1orf115 Grhpr
Dram2 Pcca Alad Cox7b Mrpl14 Anpep Micos10 Tacr1 Cyp3a23-3a1 Lsr Bkgd Adh1c Plbd2 Phpt1 Uxt Mrps5 Wfdc2 Ctsf C1qc Adora3 Acsm2 Smad5 Tmem223 Sert1 Gstt3
Pecr Ctss Pigu Dnpep C4bpa Tmem50a Tuba1b Map2k5 Egfr Txnip Smpd1 Pmvk Dpyd Acsl1 Cela1 Tcea3 Dnase1l3 Banf1 Fbxo9 Degs1 Ctsc Kcna2 Stat2 Ahcy Serping1
Chst10 Hpn Cyp17a1 Bsg Dpys Echdc2 Mbl1 Slpi Tmem256 Cyp2c11 Usp18 Tst Naxe Txndc15 Mst1 Nlgn2 Prph Cops4 Tmem14c Abcc6 Ndufb11 Psme1 Tmed7 Depp1 Hsd17b2
Pabir1 Pnp Atp5po Clec4f Ube2l6 Hadh Hoga1 Pmpca Fahd2a Cth Sdhb Serpina3c Klkb1 Cyp2a2 Apoa5 Dio1 Hspe1 Slc22a18 Copz1 Ccl6 Cox14 SULT1C1 Rab38 Cpb2 Atp5mc2
Txn1 Maob Fcna Serpina3m Alb Mrps33 Abhd14b HSD3B Cyp4f6 Prodh2 Stac3 Papss2 Scp2 Grn Hrg Fmo1 Serpind1 Cdh17 Abcc2 Rpl12 Fbp1 Abcb11 Psmb7 Ces1e Cyp2c22
Nedd8 Tyrobp Cyp2f4 Pemt Dcxr Rnls G6pc1 Dlc1 Pttg1ip Oas1k Ncl-ps1 Osgin1 Araf Cmc1 Amacr Dhtkd1 Serf2 Erlin1 Dhrs1 Clic2 Acox2 Rbp1 Kat2b Aldh3a2 Tmem176a
Vrk3 Csad Hacl1 Naxd Inmt Mrpl16 Nit2 Alas2 Slc10a1 Urah Cmbl Sdc2 Plg Mgat4b Spp2 Hal Slc2a2 Nnt Eci3 Serpina10 Haao Stmp1 Vdac2 Manba Glod5
Nr1h4 Cbr4 Selenof Npc2 Gldc Shmt2 Pip4p1 Rps15 Hexa Tmem205 C18h18orf32 Ypel3 Zfand6 Rab11a Dynlt3 Mpc1 Hmga2 Sds Mcee Acaa2 Kynu Cd302 Cdo1 Nme3 Mrps16
Azgp1 Adhfe1 Nipsnap1 Ndufb8 Fh Mvk Slc39a4 Mgmt Clk4 Vps51
